Set: LJP007 A375 24H-AT7867-0.37
Species: Homo sapiens
Database: Enrichr library LINCS L1000 Chem Pert
Set type: genes differentially expressed after treatment with a drug or compound
Resource: https://clue.io/

Up-regulated or higher (35):
ABLIM1, ADD3, ASS1, BASP1, BEX3, BIRC2, CASP1, CSRP1, DLK1, EGFL6, ETS2, FCGBP, FNBP1, GATA3, GLOD4, IDH1, IGF1R, KLF4, LCN2, ME2, MMP1, NID2, NQO2, OLFML2A, PLA2G2A,
PTGS1, SERPINB5, SRD5A1, TFAP2A, TPD52L1, TSPO, TTC3, TYRP1, UCHL1, ZIC1

Down-regulated or lower (43):
ABCG2, AGPAT5, AK4, ARPP19, BTG3, CCL19, CHRDL1, CPE, CRIM1, CRYAB, CXCL9, DNAJB1, DNAJB6, DOCK4, ENPP2, EPHA3, FRZB, FXYD2, GADD45B, GZMB, HLA-DPA1, HOXA5, HSPH1, IFRD2, IGHM,
INHBA, JMJD6, MT1E, PTGDS, PTK2, RARRES1, RGS5, SERPINA1, SLC39A8, SLCO4A1, SORBS1, SORL1, SOX9, SPARCL1, ST6GAL1, TGFA, TGM2, ZBTB18
